BRD-K73319509_-666_NCIH508_6.0_h_40.0_um
Homo sapiens, Harmonizome dataset LINCS L1000 CMAP Signatures of Differentially Expressed Genes for Small Molecules

Set type: small molecule perturbation
Association: gene-small molecule associations by differential expression of gene following small molecule perturbation
Measurement: gene expression by L1000 assay

Increased expression (79):
1060P11.3 AEBP1 CA2 CADM1 CCNB1 CCND2 CD74 COL1A1 COL6A2 COLEC12 DAPK1 DHRS2 DSP DSTN EFHD1 EIF5A ENC1 EZR FBN2 FBXL7 FEZ1 FGFR3 FN1 GATM GUSBP11
GYPC H2BC8 HOMER3 ID4 IGF2BP3 IGFBP5 IGFBP7 IGHD IGHM IGKV3-20 IGKV4-1 IGL IGLJ3 IGLV2-23 IGLV3-19 LAMP5 LDOC1 LGALS1 MAF MAN2A1 MEIS2 MMP11 MOXD1 MYRF NAXD
NCAM1 NR4A3 NRGN NUDT11 PDLIM3 PLAU PLCB1 PRTN3 PXDN RAB2A RBP1 RCAN2 RNH1 SERPINB2 SLC75A1 SPON2 SULF1 TCF21 TDO2 TEX10 TFAP2A THBS2 TMEM204 TMSB15A TNFSF4
TRO VIM VPS16 XIST

Decreased expression (127):
ACTN1 ADGRE5 ADORA2B AKR1C3 ANXA3 APOD AQP3 ARL6IP5 ARPP19 BAZ1A BIRC3 BIRC5 BRCA1 BST2 CARMIL1 CASP7 CAV2 CCND3 CD59 CDK4 CDKN3 CEACAM5 CFTR CHPT1 CSNK1G3
CSTA CXCL1 CXCL13 CYB5A CYP51A1 CYTL1 DARS1 DLD DNAJB1 DNTTIP2 EBP EIF5 EIF5B EPB41L4B F12 FABP4 FAM13A FHL2 G0S2 GABRP GCH1 GDF15 GGH GTF3A HBB
HMGCS1 HNRNPH1 HOXB6 HPRT1 KPNB1 KRT14 KRT15 KRT17 LAMB3 LPL LTF LY75 MARCKS MET MGLL MMP7 MOAP1 MPZL1 MRPL19 MTHFD2 NEFH NOLC1 NR1H3 NTRK2 NUP62
PDZD8 PELI1 PIP PLAC8 PLAGL1 PPA1 PPARG PPIC PPIG PPP1CC PROM1 PRPF4 PRPS2 PTP4A2 PTPN2 RAB40B RBKS RCN1 RPIA RPL36AL S100A2 SAMD4A SC5D SDHB SEH1L
SEL1L3 SFN SPAG1 SPRY2 SYBU TAF1D TBC1D9 TCN1 TFF1 TIMM9 TIMP4 TM4SF1 TMEM126B TNFAIP2 TNFRSF10B TNIP1 TSPAN3 TSPAN31 TSPAN8 TUBB2B UBE3C UBR7 UCP2 WDR3 WDR43
WSB2 XBP1
